Organism: Homo sapiens
Source: Enrichr library Sciplex Drug Perturbation Signatures 2025
Set type: genes differentially expressed after treatment with a drug or compound
Resource: https://jaspar.elixir.no/

Up-regulated or higher (499):
FZR1, STT3B, DIP2A, RPL23, GBE1, FDPS, IMMP2L, PCED1B, MFSD8, ARFGEF2, CTSD, GPATCH2, UBE2G1, COMMD10, ADNP, FBXL5, MACF1, AMZ1, GORASP2, PGRMC2, SUGP2, EIF4G1, CNIH1, LUC7L, AP3B1,
TMEM245, FUT8, TIAM1, ITSN1, SYNGAP1, OSBPL10, MGA, WDR73, EPG5, PBX1, SSR1, RBSN, RPS8, DSCAM, TFF3, BSG, FGD4, GPRC5A, ITPK1, INTS3, UGDH, TNRC18, CXXC5, RALA, KAZN,
UGCG, SLC1A5, ERBB3, SELENOS, B4GALT5, SPINT2, PRLR, ZNF292, SSB, XPO1, RPLP1, APBB2, GDE1, SEPTIN9, PABPC1, CYP1B1, UBXN4, KIF5B, EEIG1, OPA3, TMEM131, MYO10, SLC11A2, FLNB, CELSR2,
BPTF, RNGTT, CD276, GALNT11, VDAC2, RPS25, PCNT, RAB3GAP1, ABCC3, SLC35D4, AKAP9, DHTKD1, SLC25A21, IFT43, CHD9, NR2C1, LMNB2, MED13, SYNE2, CHST15, RNASE1, HTATSF1, RALGAPA1, DCBLD2, ACTR10,
RNASE12, FGF12, SH3GLB2, CNNM2, PCSK7, CALM1, FBXW7, COP1, HACD2, DBF4B, RAB3D, FKBP4, SREBF2, CALR, HACD3, AACS, TP53, ANO10, RPS12, DCAF7, CUX1, SCD, RPS3, AKAP11, CYRIB,
SHANK2, APP, SFMBT1, CDK17, NDUFV3, ABAT, GNPTAB, TOP2A, MSI2, COX5B, PRKRIP1, RNASE7, CUEDC1, RPS16, CRIM1, PPIG, AREG, STAU1, SF3B3, CERCAM, ZFP64, ZDHHC17, CEP192, BICD1, SLC9A7,
CLASP2, DSPP, CCDC7, PRCC, LDAH, PCMTD1, GPHN, TROAP, CD24, NRCAM, COX7A2, ATP9A, ZMYND8, NEO1, MAP3K2, TULP4, RCC1L, DLG1, RPL7A, METTL16, TET3, PPIB, SPCS3, TEAD1, ZSWIM6,
SYT1, IP6K2, FAF2, AVL9, CA12, SLC39A6, ZZEF1, PHKB, ATP1A4, CHD3, PIGU, RERE, HMGXB4, ICA1, PROC, CLPTM1, TCF7L2, PKIB, WDR20, CPEB4, TTC6, ARID4B, EMP2, ESYT1, KPNA2,
ZNF217, MACROH2A1, TRPS1, GOLGB1, TBC1D32, TTC17, KRT18, GAREM1, TET2, RUNX1, LRP1B, JMJD1C, RPL31, PJA2, CLIP1, SLC4A7, PIK3C2A, CSNK1G3, ANKAR, RERG, RPS24, ALDH7A1, RIMBP2, CCDC47, PDS5A,
FRYL, PTPRG, GSE1, DDI2, XRN2, ANK3, VPS72, GPR39, ZFAND3, ADAM10, DDHD1, ABL2, RREB1, THUMPD2, NBEAL1, TRIO, CTBP2, COG7, RPSA, ELF2, NCOA2, CDC42BPA, XPR1, DNPEP, RDH11,
CACUL1, ROCK1, NUP160, CEMIP2, EIF4EBP2, GREB1, TBC1D5, TRERF1, KIF21A, FOXP1, ANLN, PDZRN3, ZNF75D, NPDC1, SRSF4, MGAT5, IGF1R, PTTG1IP, KIF15, SOX13, LMBR1, OSBPL9, TMEM65, MAPKAP1, ARL15,
SEMA4D, FASN, ABCB9, PCDH7, SLC6A14, ANKRD28, BCAP31, SYMPK, ATP8B1, HSPA5, ZDHHC20, RPS21, MGME1, SRRM2, SYNJ2, POU2F1, PRKCA, TRAP1, CTNND2, DNM2, NECAB1, BIRC6, RPS29, MBTD1, CKAP5,
DNAH14, RASEF, KPNA6, FANCC, SFXN2, ANXA6, GPD1L, HS3ST3A1, SLC25A25, ERBB4, CEP350, UBE3C, CADM1, GABPB2, NCKAP5, SLC38A2, MBD5, QRICH1, PTPRF, CDKAL1, INPP4B, MRPL13, DDX39B, RPL13A, HYOU1,
MYBL1, TMEM64, TBL1X, ANKRD26, NFAT5, PPARG, LRBA, NSD2, WDR59, GCLC, NHSL1, DYRK1A, SMG1, EEF1A1, MED13L, NVL, PREX1, LUC7L3, EMC10, HECW2, JARID2, SH3D19, SORCS1, PAN3, DIP2C,
CENPF, MAGT1, ELP2, SULT2B1, RET, EVL, KMT5B, CD81, SPIRE1, RYBP, CTCF, AIMP2, HSP90B1, DCLK1, AMBRA1, RAPGEF2, SLC16A6, UBR2, SAP130, NOS1AP, TMED10, IMMP1L, CEP170, PHC3, FANCL,
TKT, EPCAM, RPS4X, PHPT1, TMEM223, ARHGAP24, IQGAP1, ANAPC10, DNM1, SCFD1, UBAP1, EID1, TUBA1B, DYNC1H1, UBE2K, SNTB2, ITM2B, DOCK1, MDGA2, SEMA3C, ZFC3H1, TMBIM6, ITGB4, SDC1, SERINC5,
CDC14A, CDK13, SSR2, SQLE, XBP1, CDK19, MEF2A, KDM5B, DAG1, SATB2, L2HGDH, NIPBL, FCHSD2, PSME4, CANX, HNRNPA1, PERP, FNDC3B, STK4, NPHP3, TAF3, BAZ2B, IQGAP3, CDC42BPB, HECTD4,
ENOSF1, ELOVL6, IREB2, RARS1, WWOX, ZNF3, RPL11, CLDN4, ARHGAP29, PPM1E, CFLAR, RO60, SDK1, FMN1, KIAA0319L, SMARCC1, NUCKS1, RBM3, R3HDM1, ACBD6, YAF2, AFAP1, SLC39A11, WWC1, PSMB5,
LAMP2, MLPH, DPYD, PPM1A, TBCK, DENND1B, TFF1, PDZD2, LDLR, RPS10, SLC29A2, SULF2, DENND4C, GALNT15, CPLANE1, RNF115, GNAQ, WWP2, AQR, COL4A5, BCL2L1, ST3GAL1, SLC25A13, FOXJ3, ARFGEF3,
STRN, DMXL1, PTPRK, AGPAT3, TPX2, MARK2, HECTD1, PRR11, NAAA, THADA, AFF4, ADAM15, ZMIZ1, RPS23, SRP72, PPP6R3, KLHL36, VTA1, COBLL1, FTH1, TMEM150C, RBM47, SLC30A9, DNAJC1

Down-regulated or lower (499):
ABCA3, ABCA5, ABI2, ACAP2, ACBD3, ACOX1, ACSL3, ACTN1, ACTR2, ADAMTS19, ADCY1, AGO2, AGO3, AK1, AK7, AKAP10, AKAP13, AKAP8L, ALG8, ANKRD27, ANKRD44, ANKS1B, ANP32A, AP2M1, AP3D1,
APOD, APPBP2, ARHGAP21, ARID1B, ARIH1, ARPC2, ATAD2, ATE1, ATOSA, ATP2A2, ATP5MC1, ATP5MF, ATXN2, AZIN1, BAG3, BAIAP2L1, BASP1, BBS4, BCAR3, BCAS1, BCAS3, BCAS4, BCL2, BCLAF1, BFAR,
BICD2, BMAL2, BMPR2, BRD10, BRK1, BTBD7, CACNG4, CASK, CCDC12, CCDC170, CCDC57, CCNI, CCSER1, CD58, CD59, CDC42, CDH18, CDYL, CELSR1, CENPB, CENPP, CEP78, CHCHD3, CIRSR, CLIC4,
CMBL, COA1, COIL, CORO1B, COX6C, CPEB2, CPT1A, CRADD, CREB1, CRK, CRY1, CSRP1, CST3, DCAF6, DDX46, DDX6, DEK, DHX32, DIDO1, DLC1, DMXL2, DNAAF9, DNAJB14, DNAJC11, DNAJC5,
DNAJC7, DNMT3A, DOCK9, DPM1, DPP8, DPP9, DSTN, EDEM3, EIF2AK2, EIF2S1, EIF3H, EIF4A1, ELOB, ENO1, ENTREP1, EPS15L1, ERBIN, ERI3, ERO1A, ESR1, ESYT2, EXOC6B, EZR, FAM120A, FAM168B,
FARS2, FAU, FBP1, FBXL20, FBXO11, FMR1, FOXO1, FOXRED2, FRMD5, GAPVD1, GATAD2A, GATC, GCN1, GDNF, GFPT1, GFRA1, GLUL, GMNN, GMPS, GNAS, GNPDA1, GOLGA2, GOLGA4, GPATCH8, GPBP1L1,
GPC6, GRHL2, GSPT1, GTF2I, GULP1, GXYLT1, H1-10, H2AJ, HDLBP, HERC2, HIF1A, HIP1, HIVEP3, HMCN1, HNRNPA2B1, HNRNPAB, HNRNPC, HNRNPLL, HNRNPM, HP1BP3, HSP90AA1, HSPA8, HSPB1, HSPD1, IDH2,
IFI27, IFI6, IFITM3, IGFBP5, IGSF3, INSR, INTS8, IQANK1, ISG15, ITGB1, ITPKC, JUP, KCMF1, KDM2A, KDM3A, KDM4B, KDM4C, KDM7A, KIAA1217, KIAA1958, KIF13A, KRT19, KRT8, LAMTOR1, LARGE1,
LARP1, LARS1, LDHA, LDLRAD4, LGALS3, LGALS3BP, LITAF, LLGL2, LMNA, LOC102724023, LOC112694756, LPP, LRIF1, LRIG1, LRMDA, LRP11, LRRFIP1, LSM14A, MACC1, MACROD1, MACROD2, MAP2K1, MAP2K2, MAP2K5, MAP3K20,
MAP4K3, MAP4K4, MAPK8IP3, MARCHF6, MAST4, MECP2, MED27, MIB1, MIDEAS, MIS18BP1, MLLT3, MLXIP, MOB1A, MON2, MPP7, MROH1, MRTFA, MSANTD2, MUC16, MXD1, MYH9, MYL6, MYO16, MYO5C, MYO9B,
NAA25, NAALADL2, NAV1, NAV3, NCOA3, NCOA6, NCOR1, NDUFS6, NEDD9, NHERF1, NHP2, NMRAL1, NOCT, NOLC1, NR3C1, NR6A1, NT5C2, NUDCD1, NUP54, OGDH, OGFR, OSBPL8, OSGIN2, P4HB, PACS1,
PAICS, PALLD, PANK2, PARD6B, PARK7, PARP14, PAWR, PBX3, PCLO, PDAP1, PDCD6IP, PDE7A, PDS5B, PER2, PHACTR4, PKP4, PLEC, PLEKHA5, PLXDC2, POGZ, PPCDC, PPDPF, PPFIA1, PPM1D, PPP1CA,
PPP1R13B, PPP1R9A, PPP3CA, PRELID2, PRKDC, PRMT2, PRNP, PRPF40A, PRRC2B, PRSS23, PSD3, PSMB7, PSMC5, PSMD12, PSMD6, PTBP2, PTPRE, PUS1, PUS7, RAB10, RAB11A, RAB11FIP1, RAB1A, RAB22A, RAB7A,
RABEP1, RAD18, RAD51B, RALY, RAP1GDS1, RAPGEF1, RARS2, RBM10, RBM39, REPS1, RGS3, RHEB, RHOA, RHOBTB3, RHOD, RIGI, RIPK1, RMDN1, RNF103-CHMP3, RPL21, RPL28, RPL35, RPL36, RPL37, RPL37A,
RPL8, RPP38, RPS15, RPS6, RPS6KB1, RPTOR, RRP12, RSL1D1, RTN4RL1, S100A10, S100A11, S100PBP, SACK1B, SAMD12, SASH1, SBF2, SCUBE2, SEC61A1, SENP6, SEPTIN6, SET, SETD5, SH3BP5, SHROOM2, SIPA1L1,
SKA2, SKP1, SLC24A3, SLC25A1, SLC25A12, SLC38A1, SLC38A9, SMC6, SMG5, SNAP29, SND1, SNRNP200, SNU13, SOCS4, SOS1, SPIDR, SPOP, SPSB1, SPTAN1, SRGAP1, SRSF7, STAG2, STAM2, STAT1, STC2,
STIL, STK17A, STRBP, SUPT16H, SUPT6H, SVIL, SYAP1, SYCP2, SYNGR2, SYT10, SYTL2, SYTL5, TACC2, TAF15, TANC2, TAPBP, TBL1XR1, TCFL5, TENT2, TEX10, THEM6, THRB, THSD4, TLE1, TMEM132A,
TMEM184B, TMPRSS4, TMSB10, TMTC2, TNFRSF10B, TNRC6B, TOB1, TOB2, TOM1L1, TOM1L2, TPD52, TPM1, TPM3, TPM4, TRAM1, TRIM24, TRIM25, TRIM33, TRIM37, TRIM56, TRMT2B, TRUB2, TUFT1, TXN2, TXNIP,
UBA2, UBALD1, UBAP2, UBAP2L, UBE3A, UBE4A, UBQLN1, UBR1, UBR5, UBTD2, UBXN7, UGGT2, UNC13B, UNK, UPF2, USP37, USP8, VAPB, VAV3, VMP1, VPS13C, VPS26A, VPS8, VRK1, VTI1A,
WBP11, WEE1, WNK1, WWP1, XRCC6, XYLT1, YAP1, YARS1, YTHDF2, YWHAE, YWHAG, YWHAZ, ZBTB35, ZBTB4, ZC3H14, ZC3H18, ZC3HAV1, ZFP36L2, ZHX3, ZNF106, ZNF331, ZNF33A, ZNF37A, ZNFX1

Set: MCF7 KI8751 10NM 24H
